Gene list: FAM47E-STBD1
Species: Homo sapiens
Database: Harmonizome dataset LINCS L1000 CMAP CRISPR Knockout Consensus Signatures
Description: FAM47E-STBD1 readthrough (NCBI Entrez Gene Database, 100631383)
Link: https://ncbi.nlm.nih.gov/gene/100631383
Set type: gene perturbation
Association: gene-gene associations by differential expression of gene A following perturbation of gene B
Measurement: gene expression by L1000 assay

Increased expression (250):
LSM5, XIC, HSPA1A, CDKN1A, CA2, HSPA6, IFI27, KRT7, PLAAT3, MT1X, ASS1, SLC30A1, EIF5A, MCL1, EIF2S3, IL32, S100A11, UPP1, TACSTD2, AMIGO2, MIR22HG, PLAU, AKAP8, DEFB1, EZR,
TFRC, FOXO1, SLC31A2, SLC6A14, HMOX1, CYP4B1, DDX3X, KLK10, ZBED2, S100A10, GPRC5A, EIF5, DNAJA3, MYO1B, SLC2A1, MT1G, PDZK1IP1, CD55, ASNS, CXCL8, TUFT1, HOMER3, ANXA1, ARNT2, VAMP8,
KRT14, MT2A, TRIM22, ARHGAP29, CASP2, BMP2, MT1H, AIM2, LRRFIP1, G0S2, MT1F, RELB, PTHLH, SERINC5, CAV1, PLK2, ARFGEF1, MAT2A, CAV2, RRS1, ITGAV, EPHA2, HHEX, GREM1, PKD1P1,
ABHD4, KRT18, LAMC2, FABP4, USP15, HAL, NPIPB3, TRIB3, IGF1R, KDM6A, HSPB8, PPP1R16B, SULT1C2, PSAP, CD40, RNF125, GPR137B, MID1IP1, CTSA, HSPH1, GAB2, PIK3CD, RABGGTB, SERPINB1, INPP4B,
CST6, GCNT3, SHC1, MKNK2, CLTB, ATF3, CHN1, CALB1, RHCG, EGFL6, EGR1, KRT8, MMP2, CMAHP, HECA, SLC34A2, MFSD1, TPD52, SNX13, GOLGA8A, STC2, SCGB2A2, ADGRG2, NUDT4, COL14A1,
WARS1, NEAT1, TAX1BP1, MT1HL1, TNFRSF10B, DNAJB2, ELANE, THBS2, INHBB, DDIT3, TGFA, E2F3, HCRT, FABP5, BIK, TFAP2C, SPRR3, LITAF, CANX, DDX21, HSPA4, KIF2A, MNDA, CXCL2, F13A1,
CADM1, BCL3, RAP1GAP2, OFD1, IGF2BP3, IFI16, HSPA9, RGCC, TCIM, XPO7, LBH, SERPINB7, OGA, MRPL18, LINC00623, CTTN, H2AC6, TRAM1, MAP3K7CL, RABEP2, TRAPPC2, RTCA, ELF1, ESR1, PFDN4,
UCP2, AMOTL2, ALOX15B, RUNX3, NPL, SLC12A2, CEBPB, DENND1B, DUSP6, SQSTM1, MARF1, CITED2, PLEKHA5, ESYT1, TAP1, ITGA3, SLC18A1, ORC1, TPM4, CCNA2, SDC4, KPNA4, BIRC3, MCM2, GNLY,
TMEM45A, CXCL5, TMBIM6, LAMB3, KLF6, KRT23, PTK6, HOXB7, CAPN2, CHAC1, RAPGEF2, MPO, DMTF1, OGT, LAMP1, AICDA, FBXO11, ABCA12, RBM34, SLCO3A1, HSPE1, GPR87, COL15A1, FRY, HSP90AA1,
ELF4, LAMA3, SP140L, AKAP17A, RREB1, MCAM, COXFA4L2, PCSK5, ZYX, CSF3R, ZNF117, PRPF3, FKBP4, ADIRF, PRR13, MT1E, GALNT3, THBD, UBE2E3, MICB, GADD45A, RASA4, HMGCS1, TAF1D, CLIC5

Decreased expression (249):
RPS4Y1 LTF SRC MAP7 DLK1 PDLIM3 TMEM158 SNCA APOD SLC26A2 COLEC12 SERPINE2 AKR1C3 NR2F1 IDH2 SERPINF1 RRAGA AKAP7 KIF20A PTPRD SLC5A6 AKR7A2 ALDH1A2 FGFR3 TMEM14A
KDM5D SORBS2 THYN1 BIRC5 CHKB ABHD2 PLPP3 TMEM38B EIF1AY SRPX DES ECI2 PDGFRA HPF1 FXYD6 BIN1 GSTA4 DCXR IFITM2 MGP NME4 NES KCNMB1 ITM2A RARRES1
MAGED1 DUSP2 PTTG1 POLE2 MAP2K6 TIMM22 LRBA ACSL5 SDC2 PLA2G2A WDR7 PBX1 TUBA1A DNPH1 DLGAP5 ARHGEF9 GPM6A HMGB2 ALDH3A2 SLC25A4 NPY NUSAP1 BASP1 PEG3 PRUNE2
ATP8A1 TIMM17B GALNT11 SMTN DCK SFRP1 FABP7 OLFM4 KANK1 CAMKK2 BNIP3 CPVL PTPRN2 SPRED2 NUDT11 MYBPC1 MACROH2A2 POLR2L MAP3K5 ANXA6 SORBS1 RPA3 GRIA2 HADHA BEX1
EPAS1 IMPA2 CHEK2 LOC730101 LTBP1 FASN SPRY2 RNASE6 SPRY1 AKT3 AHI1 ADORA2B METRN PRMT1 CD48 PPP3CB RNF43 DPYSL2 NIPSNAP2 PSRC1 TBC1D16 SIVA1 LGR5 IGFBP6 MSRB2
VDAC3 ADGRL3 PITX3 SLC1A3 HLTF CLDN3 TIMP3 ELN CRYL1 LAPTM5 MRTFB B3GNT1 RPS5 PCSK1 ITGB3BP EFNB2 ELOVL5 HMGCR GAS1 CLCA1 ACTC1 UFL1 MGST2 ZSCAN18 LBR
LMNB1 NAV3 MYCL CDC42EP3 TNNT1 NR1D2 CA11 NUDCD3 SCRG1 HSPB7 KLF9 PAX6 REEP1 CYFIP1 TMEM168 HMMR UBL3 ADARB1 KDELR2 ELP4 CYP27A1 COPS4 HSDL2 RBFOX2 HNMT
CD300A TTN PDZRN3 ACTN2 IFITM3 CKM XYLT1 SCD5 EXTL2 SELENOP HPGDS TPSAB1 BCL11A EPHX2 SATB2 ALDOC DPY19L2P2 HDDC2 MLLT3 GUCY1B1 PDE4DIP SUB1 GUCY1A1 NID2 MLF1
MFHAS1 CNN1 H2AX SERPINA3 KIF5B GLT8D1 MYB FHL1 DLEU1 TMOD1 CDC42EP4 TSPYL5 MED22 SLA CDK2AP1 DIRAS3 RTN1 COL1A2 KLHDC3 CNR1 UQCRC1 BCL2 NDUFA7 MS4A6A FGGY
PCCA LMOD1 PAPSS1 MRPL23 MEIS2 CHST2 ACADM PNKP PLAT CCR5 NDUFA6 TCF4 TTLL1 RCAN2 GINS2 SKIC8 AGT GFAP FAM171A1 PMM1 TIPRL CIT PEX7 ZBTB38
